SA-1973497
Homo sapiens, Enrichr library LINCS L1000 Chem Pert Consensus Sigs

Set type: genes differentially expressed after treatment with a drug or compound
Resource: https://maayanlab.cloud/sigcom-lincs/#/Download

Up-regulated or higher (243):
ABCA12, ACTA1, ADGRG2, ADGRG6, AGA, AGR2, AKR1B10, ALB, ALDH1A2, ALDOC, AMIGO2, ANXA4, ANXA9, APOA1, APOB, ARG1, ARHGEF2, ARMCX1, ARMCX2, ARPP19, ASNS, ATP6V1D, ATP9A, BEX1, BLNK,
BNC2, BNIP3L, CAPG, CAPN3, CBS, CCL20, CCNG2, CD55, CD99, CDH1, CDK4, CDKN1C, CEACAM5, CEACAM6, CEBPA, CHN2, CITED2, CLEC11A, COBLL1, COL5A2, COL6A2, CPM, CRABP2, CRISP3, CTSH,
CYP2C18, CYP51A1, DAPK1, DCT, DDIT3, DDIT4, DHCR7, DLK1, DMAC2L, DSG1, DUOX2, EEF1D, EGR3, EIF4EBP1, ELF3, ENPP1, ERBB2, ESRP1, ETNK1, FDFT1, FGA, FGB, FGFR1, FGG, FGL1,
G0S2, GAB2, GAS1, GATA6, GATM, GCNT3, GDPD3, GFPT1, GPNMB, GPR137B, GPR37, GRB14, GREB1, GREM1, GSTA1, GTPBP2, GULP1, HAL, HERPUD1, HILPDA, HMGB2, HMGCR, HMGCS1, HOPX, HPGD,
HPRT1, IDI1, IFI27, IFI44L, IFI6, IFITM1, IFITM2, IFITM3, IGF1R, IGFBP5, IMPA2, INHBE, INSIG1, IRF7, IRS1, ISG15, ITIH5, JAM3, KLHL41, KLK5, KRT1, KRT2, L1TD1, LAMP5, LCN2,
LDB3, LIN28A, LRRC17, LY6E, MAP4K4, MB, MBP, MDK, MED28, MGAM, MGP, MID1IP1, MINK1, MRS2, MS4A3, MSMO1, MTHFD2, MX1, MYC, MYO1D, NFIL3, NOTCH2NLA, NPIPB3, NSG1, NT5C2,
NUPR1, OLFM4, OLFML3, OSBPL1A, OSBPL8, OSR2, PCK2, PCM1, PDCD4, PDGFRL, PDLIM5, PDZRN3, PEG3, PHGDH, PIK3C2B, PLA1A, PLAAT3, PLBD1, PLCXD1, PLEKHA5, PLS3, PPP1R3C, PRAME, PRG2, PROM1,
PRSS3, PSAT1, PTEN, PTGER3, PTGIS, PTPN13, QPCT, QPRT, QSOX1, RAB11FIP1, RAB25, RAB40B, RAP1GAP2, RASSF2, RHOBTB3, RNASE1, RORA, RUFY2, S100A14, S100P, SC5D, SCD, SCG5, SELENBP1, SERPINB2,
SERPINE1, SLC16A6, SLC19A2, SLC24A3, SLC2A10, SLC67A1, SLC6A14, SLC75A1, SLURP1, SMARCD3, SPINK1, SPINK5, SQLE, SRC, SSR4, SST, STAT1, STAT6, STC2, STK26, SULT1C2, SYT1, TCN1, TFF3, TGFBR3,
THBS2, TMEM63A, TNNT1, TRIB3, TSC22D3, TSPAN8, TSPYL5, TTC39A, TYRP1, VAT1, VEGFA, WASHC4, WSB1, XBP1, XPOT, ZMIZ1, ZNF451, ZSCAN18

Down-regulated or lower (245):
YRDC, COG7, MCCC2, OSBPL10, IP6K2, GPATCH8, CXCL8, TRAF3, KCTD5, CLTC, LMNB2, AKAP12, SPRED2, RBM14, PREB, EOGT, CANT1, MRM3, BTBD3, SNAI2, SRRT, CAVIN1, EMP3, ZC3HAV1, PRL,
CHERP, TGFBR2, NKX3-1, EPN2, SPOCK1, TSPAN12, ANKRD49, MECOM, IGHMBP2, PCDH9, PLK1, S100A3, GFAP, RPS6KB1, ITGA3, UBE3B, SLC31A2, MED24, DPYD, SMG8, HACD3, PSMD2, NFKBIA, CLEC2B, ACAN,
PODXL, SNX10, CLU, PCF11, CD44, KRT15, EXOSC4, TIMM13, CXCL2, BRD8, BRD4, CD74, B4GALT5, SAP18, ADARB1, PERP, PTRH2, KANK1, PMP22, SAFB2, ADAM28, LSM7, PIP, NR2F1, ABCC3,
CD14, JAG1, SEC14L1, CLIC5, MCTP1, CCDC47, GNAS, IL27RA, ANXA1, NELL2, FTH1, HLA-DQA1, S100A9, KRT17, ANKRD10, TSC22D1, HSPH1, ANXA2, IGFBP6, ELK3, MICALL1, TMEM158, ADORA2B, KCTD12, TRIB2,
PIGB, COX16, TNFAIP3, LRRN3, PLPP2, EPAS1, CLP1, TIMM17A, CHAD, SRI, SCGB2A2, STEAP3, PLA2G2A, CDC25A, TNFRSF12A, PARP2, COL7A1, TOR1A, FASTKD5, GRIA2, SYNM, SUV39H1, PRKCA, ABLIM1, FTSJ3,
KIF20A, TGM2, CD70, PNPLA6, ANGPT1, AZGP1, PTGER4, CXCL1, CHI3L1, GIMAP6, LTF, SPOCK2, ABITRAM, NACC2, ID1, TARDBP, P4HTM, SOX9, RBM8A, KRT14, CD163, SPRY2, SORBS2, HLA-DPB1, RRS1,
TNFSF10, ODC1, TBC1D31, HBB, SMYD2, ROCK2, RPS28, SPAG5, SLC22A4, NQO2, GRB7, MED17, GADD45A, C1QA, PDZD2, CENPX, GAL, GALNT14, HSPA1A, FABP4, CNR1, RGS2, SLC26A2, RAE1, LYPD1,
DUSP14, UNC119B, TNFRSF25, TTF1, PSMD3, PTP4A2, S100A2, TDO2, LRRC59, PDE4B, EFNB2, TLK2, JMJD6, AIM2, MCOLN1, CSF1, SCGB1D2, SIRPA, TLR4, LARS2, ADM, LUM, PBX3, NDFIP1, PSMD5,
CDC42EP4, RGCC, KRT6A, SLPI, GLIPR1, MAP3K5, CHST2, SPARCL1, ZEB1, BHLHE41, PSMC5, IKZF1, PLEKHJ1, ARHGEF3, SLC5A6, WSB2, ITGB4, RELB, ELP1, POSTN, IFRD2, MTCL1, SEC14L2, KRT6B, KRT5,
FOSL1, TUT7, KRT7, S100A8, UBE2J1, EMP1, GBP1, TNC, KCNN4, ITGA6, ADH1B, CCN3, RPIA, TXNDC9, PLCL2, VSIG4, BAG3, TRIM29, TM4SF1, RPS6KA1
